Organism: Homo sapiens
Source: Enrichr library RNAseq Automatic GEO Signatures Human
Set type: genes differentially expressed between conditions of a GEO RNA-seq study

Up-regulated or higher (250):
ABCB8 AC009014.3 AC145212.2 ADAM33 ADAMTS14 ADAMTS7P3 ADGRB1 AEBP1 AL589743.1 ALPK3 AMDHD1 ANKRD33 ANO8 AQP6 ASB10 ASPNAT ASPSCR1 ATAD3B BAHCC1 BCAT2 BEGAIN C15orf40 C1orf159 C1QTNF8 CABP7
CACNA1B CAND2 CASKIN1 CBARP CCDC154 CCDC74B CCNB1IP1 CD177 CDH16 CELSR3 CEP131 CEP170B CES3 CFAP46 CFAP65 CGREF1 CHGA CHPF CLCNKA CLEC18A CLUH COL20A1 COL2A1 COL6A1 COL7A1
CORO2B CORO6 CREB3L3 CROCC CROCC2 CT476828.20 CTD-2537I9.19 CTD-3088G3.8 DAB2IP DENND6B DLEC1 DNAH17 DNAI2 DNM1P47 DOK7 DUX4L16 DUX4L18 DUX4L19 DUX4L25 ECEL1 EGR4 ELFN1 EMID1 EMILIN1 ENTPD2
EPHB3 EPPK1 ERFE ESPN ESPNL ESPNP FAM27E3 FAM43B FAM53A FBLN2 FGFR3 FLG FLNC FLT4 GFPT2 GGT1 GGTLC2 GOLGA2P7 GPR173 GPR78 GPRC5C GRM4 GTF2IP13 GUCY2D H1-8
HAS3 HCN4 HMCN2 HS6ST1 HSPB7 IDUA IGHMBP2 IPO4 ITPKA KANK4 KCNT1 KCTD15 KIF26A KIRREL2 KLHL25 KRABD3 LAMA5 LGI4 LIMS2 LINC03040 MAG MAMSTR MAPK8IP2 MAST1 MCF2L
MED15P7 MEGF8 MICALL2 MLXIPL MMEL1 MRC2 MROH6 MRPL23 MSANTD1 MSLN MUC5B MVK MYBPC3 MYO7B NAALADL1 NDRG4 NLRP6 NOC2LP1 NPHS1 NR4A1 NTRK1 NTSR1 OBSL1 OGDHL OPLAH
OTOF PALD1 PCYT2 PEPD PIGL PLA2G15 PLA2G6 PLEKHH3 PNPLA7 PPP1R26 PRSS50 PTPRVP PXDN RAB43 RAPGEF3 RCAN1 REEP6 REXO1L2P RFX1 RHBDD3 RILPL2 RORC RP11-10O17.1 RP11-1212A22.7 RP11-1223D19.5
RP11-12A20.6 RP11-192H23.4 RP11-261C10.7 RP11-321E2.2 RP11-424E7.3 RP11-69H7.2 RP13-726E6.2 RTEL1-TNFRSF6B RTKN RUNDC3A SACK1G SAPCD2 SBF1P1 SCARF2 SCRIB SEZ6 SH2D5 SIK1 SLC19A1 SLC22A13 SLC22A17 SLC22A8 SLC29A3 SLC2A4 SLC2A8
SLC37A2 SLC39A4 SLC47A2 SLC4A3 SLC5A10 SLC6A3 SLX9 SOX8 SPATA20 SPATA31C1 SPATA31D4 SPTBN2 SPTBN5 SSPOP STKLD1 STYXL2 SYT8 TBC1D26 TEDC1 TH TLX2 TMEM132E TMEM161A TMEM184A TMEM201
TMEM44 TNFRSF4 TNFSF9 TNN TNNI1 TNNT3 TNXB TRPM5 TSPEAR TTLL8 TTYH1 TUB UPK3B WASH2P WASH6P WDR97 WFIKKN2 WNT7B XIRP1 ZDHHC11 ZFHX2 ZFPM2 ZNF488 ZNF707 ZSWIM4

Down-regulated or lower (250):
ASB3 ELOVL5 NUCKS1 NCOR1 RPS4XP5 BROX VAMP7 SDCBP SEPTIN11 PGM5 PLOD2 PCMTD1 MATR3 ITGB1 THUMPD1 CHD9 DDHD1 TPP2 DYNAP TPK1 LCLAT1 GPR137C PTRH2 ZNF91 MS4A6A
BAZ2B SKP1 UBA6 SFT2D2 CDC42SE2 MOSPD2 LRBA TBC1D15 ARL8B CRKL CCDC171 PRKAR2B CD36 PPM1A PDCD4 FAM111B DNTTIP2 HNRNPH3 MED13 RANBP2 TLK1 PDCD10 HEMGN ASPH ACVR2A
CGGBP1 GBP4 TTN CMPK1 KDM7A MEF2C ORC4 CHMP3 TMF1 RSPRY1 PPP3R1 MTMR12 KCTD20 NAPG ANGEL2 TPH2 SYNCRIP HNRNPA3 TPR MTMR10 RP11-536C10.3 ARL6IP5 DICER1 FRYL FER
CPQ SECISBP2L VDAC3 PARP15 GPD2 GTF2H5 DAPP1 ELF1 HTN1 PIK3CB CFAP69 PPP6C GOLGB1 HMGB1 SPART REL USP15 EFHC1 USP12 CAPZA2 PGBD2 SHOC2 GGNBP2 OPHN1 ARHGAP5
LEPR ATP11B SLC25A40 FNTA OPA1 DENND4A EIF4G2 PAIP2 ARHGAP15 TTC3 QTMAN VNN3P RAB27B TECRL ATP2C1 USP25 TET2 DEK DOCK11 PLA2G12A TIGD1 TOMM70 IVNS1ABP HNRNPUL2 PIP4K2A
BRAF UBE4A CDC42 CTSC RGS18 NUDT9 NFX1 ZNF480 PCCA THOC2 KANSL1L STK4 SNX3 ATE1 STAG2 TOR1AIP1 PLEKHA5 BNIP2 USP9X HHLA2 RIOK3 SMARCA5 NT5C3A SLTM SEPTIN7
AZIN1 MORC4 TBL1XR1 EDRF1 NBAS CCNT1 KIFAP3 TRIP11 ARNT SCAF11 IFT80 SNX5 KDM5A CCDC144BP AMD1 BRWD3 IRAG2 YWHAZ NXNL2 SOS1 KMT2C SP100 PPP3CB SNX13 RCHY1
FRS2 TOP2B ZNF638 DCUN1D1 GNAQ ADD3 CCDC148 TMEM167A PUS7L ARHGAP29 ELOVL7 ZNF808 BDP1 TBC1D32 BET1 CCDC7 DCP2 POF1B SHPRH PRKACB SLFN14 PSMD1 ANKRD36BP2 THBS1 ENKUR
MFSD1 GALC ACAP2 CLCN3 ERBIN TRIM4 RAB11A DELEC1 RP11-574M7.1 CALM2 OSBPL8 CFAP36 CEP128 MYCBP2 RNF11 VPS13B SMCHD1 CNST G3BP2 MYL12A RBBP4 FAM13B NNT HIGD1A BANK1
VPS13A TMOD3 KIDINS220 SCFD1 ABI1 ODF2L RAP1B MORC3 PRKAR1A ATL3 CNOT6L ACSL4 EFCAB13 ZMYM4 WDR41 CLN5 CD163 PCSK5 ZNF280D MMD UBE2H SACS NRDC ANKRD28 TRAPPC3L

Gene set: Early-Stage Escc Non-Malignant Esophagitis GSE104926 2
Study: GSE104926
